Gene set: LJP007 PC3 24H-NVP-TAE226-3.33
Species: Homo sapiens
Database: Enrichr library LINCS L1000 Chem Pert
Set type: genes differentially expressed after treatment with a drug or compound
Resource: https://clue.io/

Up-regulated or higher (62):
ANK3, AP2B1, APLP2, ATP9A, BEX1, BMP2, BSG, BTG1, CAMK2N1, CD59, CHN1, CLDND1, CXCL11, CYP4B1, EDNRA, EPAS1, EXOSC4, FLRT3, GABARAPL1, GRIA2, GRN, H1-0, HEY1, HNMT, ID1,
KLF5, KRT18, KRT19, KRT8, LAMA3, LAMP2, LIMCH1, LUM, MAN2A1, MARCKSL1, MXRA5, NEBL, NET1, OPTN, PDGFD, PIK3C2B, PIK3R1, PLAU, PLPP2, PTN, RAB13, RALBP1, SCG2, SDC4, SELENBP1,
SEZ6L2, SIK1, SLC38A1, SPINK1, SPINT1, TCIM, TCN1, TENT5A, TPBG, TPD52, TRIM2, TXNIP

Down-regulated or lower (25):
CBR3 CCNA2 CDH2 CHST15 COG7 CYP1B1 FABP5 FGL2 HSPA8 HSPH1 IGLL1 ITM2A KCTD12 LTF MAFB MAL PAN2 PLK1 POLE2 RFC3 STMN1 TGFBI THBS1 TSPYL5 YKT6
